PIK3R5
Homo sapiens, Harmonizome dataset LINCS L1000 CMAP CRISPR Knockout Consensus Signatures

phosphoinositide-3-kinase, regulatory subunit 5. Phosphatidylinositol 3-kinases (PI3Ks) phosphorylate the inositol ring of phosphatidylinositol at the 3-prime position, and play important roles in cell growth, proliferation, differentiation, motility, survival and intracellular trafficking. The PI3Ks are divided into three classes: I, II and III, and only the class I PI3Ks are involved in oncogenesis. This gene encodes the 101 kD regulatory subunit of the class I PI3K gamma complex, which is a dimeric enzyme, consisting of a 110 kD catalytic subunit gamma and a regulatory subunit of either 55, 87 or 101 kD. This protein recruits the catalytic subunit from the cytosol to the plasma membrane through high-affinity interaction with G-beta-gamma proteins. Multiple alternatively spliced transcript variants encoding two distinct isoforms have been found. [provided by RefSeq, Oct 2011] (NCBI Entrez Gene Database, 23533)

Link: https://ncbi.nlm.nih.gov/gene/23533
Set type: gene perturbation
Association: gene-gene associations by differential expression of gene A following perturbation of gene B
Measurement: gene expression by L1000 assay

Increased expression (250):
CA2, CHP1, IGFBP2, CSTA, MT1E, NUSAP1, HOPX, PI3, S100A9, SPRR1B, CA12, PAK1, LGALS13, PITX3, LTF, DCK, S100A7, CXCL12, SLC1A1, EMX2, KRT6B, MT1G, BBOX1, SPINK5, CD52,
MT1H, RAB4A, SELENOP, HPGD, GAL, SMAGP, FAR2, SPRR1A, CD59, NHERF1, BIRC5, RPS4Y1, SORBS3, MT1HL1, SELL, NRN1, NNMT, PTPRZ1, GSTP1, TMEM176B, OPN3, SPRR2B, CHPT1, S100A14, KLF4,
SERPINB3, ADH1C, KRT6A, TEX30, ENPP2, CENPE, DAPK1, HMMR, PCK1, TMEM176A, GLDC, IMPA2, DNTT, LSM1, S100A8, UGT2B15, KLK5, OXA1L, TNC, PXMP2, AKAP12, MYBL2, COX5B, DSG3, RHOH,
DEFB1, MFAP5, POLE2, OIP5, ZDHHC13, GALNT6, NME4, CXCL14, CLCA2, CTSG, SKIC8, CDC42, TCTA, KRT5, PEX3, NDUFS3, BID, MYB, PTTG1, ANPEP, EIF1AY, CTNND1, FGFR3, EIF4A3, SPINK2,
CLDN7, DNASE1L3, ELANE, GATM, FST, RAB38, DNAJA3, PAFAH1B3, ACVR1B, CLIC2, CDT1, RPA3, CRYBG1, PDZK1, CYBRD1, CKS2, GBA3, CLNS1A, B3GNT2, GRB7, ELP5, SRI, PLGRKT, DCXR, PLK1,
E2F8, FAM3C, CRCT1, TPX2, POLR2L, SLC25A15, CAMK2N1, CERS6, ASF1B, EFEMP1, COX6B1, CYCS, PLPBP, BAALC, TNNT1, CLDN10, SIVA1, CCNC, DHFR, GLRX5, COX4I1, PCLAF, KLK7, RFTN1, NDUFB5,
MSMO1, TXNDC9, SNRPD2, DHCR7, DMAC2L, PRKAR2B, STMN1, CYB5A, ATP5MC1, RAC2, EPHA1, HAUS4, ATG5, CYP2C18, TAGLN2, FOXG1, MUC1, HMGB3, AKR1B10, TMPO, BLNK, POLR2I, MUC4, IRF6, CHI3L1,
PLEKHF2, SLPI, HIGD2A, STEAP1B, EDN3, SERPINB4, SERPINB2, PFDN5, UCHL1, FOXM1, LYPD3, CYFIP1, LMNB2, BMAL2, NCAPG2, TOR1A, SAR1B, ZG16, NTS, TFDP1, GMFB, EIF3K, MS4A3, DSC2, SSR3,
RRAS2, MRPL16, LGALS2, CXCL9, NPM1, HSD11B2, ECI2, TLCD3A, UGT2B17, KIF20A, RASGRP1, RPL36, PRTN3, SLC15A2, TFCP2L1, CRIP1, DEPP1, RHOA, PLP2, SLC6A8, RNASE2, GBA1LP, IER3IP1, DHRS9, SF3B5,
RAB31, SLC4A4, RAD51AP1, SPON1, STARD7, TMT1A, ECHDC3, ATOX1, RETREG1, SMCO4, HPRT1, RAD23B, FBL, APOO, JPT1, GOLM1, KHDRBS3, RPL14, SLC3A1, PDLIM2, HMGCS1, IFT52, IFITM2, RBM3, MS4A6A

Decreased expression (250):
IFI6, MX1, RHOBTB3, HSPA1A, LIMCH1, PCP4, IFIT1, OLFM4, ISG15, AMIGO2, COL15A1, IFI44L, CADM1, LGR5, IFI27, IRS1, DHRS2, FOSB, PTCH1, PDZRN3, TGFBR3, KCNK3, LGALS3BP, MBOAT7, HERC6,
NR4A2, NEFH, SOBP, PLAT, IFI44, TBX3, MMP7, OAS1, DYNLL1, SEMA3C, CD9, PLEKHB1, XAF1, PMEPA1, SPOCK1, BST2, CRISP3, EPHB2, DNAJC12, ROBO1, AGR2, GNG11, MX2, SERPINB8, KYNU,
CHMP4A, TFPI2, ZBTB35, PPP3CA, MAF, AOPEP, EGR1, BTG2, TGFBI, FABP4, ANKRD11, UCP2, OAS3, NIBAN1, BBX, COL9A2, SYNM, MEIS2, SNAP25, BMP4, APOD, CSGALNACT1, COL4A5, NUAK1, PKIA,
PLCB4, RSAD2, CLGN, MTF2, ZFP36L1, SRSF11, PLCB1, SLC39A4, RGS16, COL16A1, RIGI, PLEKHA5, OAS2, CX3CR1, L1CAM, TTC3, SLC24A3, MATN2, MECOM, EFR3A, GNAS, G0S2, PENK, PDE10A, GUSBP3,
SVIL, CYP4B1, LOXL2, S100A4, KMT5B, ARID4B, PRRC2C, MGP, SCUBE2, SLC75A1, NMNAT2, PHIP, LAMB1, SLC39A6, AKR1C2, HSPA12A, WWC3, SFRP4, FNDC3B, DACH1, MFAP4, OSBPL10, MBL2, LBH, TNNC1,
COL14A1, ARG2, NBPF10, ADGRG6, MEIS1, ATP1A2, MLLT3, FOXF1, TNS3, GPRASP1, STAG2, ZBTB38, A2M, APLP2, GPX2, PFN2, INPP4B, CYP1B1, DKK1, UBR4, PHLDA3, CSDE1, KRT23, RRBP1, CCN3,
HMOX1, DDR2, MITF, SETBP1, AGRN, KLF5, PBX1, IFIT3, ITGAV, ZBTB20, S100A11, GPATCH8, CAPRIN2, ROCK2, WFDC1, KLK2, PLK2, DDAH1, CRISPLD2, PRKAR1A, SERINC5, SP100, PTP4A3, SLC26A2, ACTG2,
TAC1, ENO2, ADGRF5, DLK1, FZD2, VGLL4, IL6, PLN, AHCYL1, NBEA, SCG5, TRIB1, KLK11, ZNF532, VLDLR, IL7R, PEG10, ZMYM2, CDKN2A, SMAD3, ANXA3, DEGS1, TNFRSF10B, PDGFC, ETS1,
ATRX, RBFOX2, PEG3, FAM13B, RNF43, NFATC3, KLK3, NKX3-1, TES, KCND3, ADGRL2, CNPY3, RPS6KC1, MAN2A1, SLCO1B3, INPP5A, MN1, RBPMS, PLPP1, COL4A1, MYH11, CYP39A1, APOLD1, MCAM, KLHL21,
THAP11, ZNF160, ZFPM2, CSRP1, LAMA5, DOCK9, ZNF654, ERAP2, DNAJB6, NR4A1, TRAF5, DEFA5, TCIM, ID2, STAT1, MPPED2, NCAM1, ZC2HC1A, TSC22D1, GEM, FHOD3, RIN2, EFNB2, FRZB, E2F3
